# c-Kit-IN-1_NCI-H1573

Organism: Homo sapiens
Source: Harmonizome dataset Tahoe Therapeutics Tahoe 100M Perturbation Atlas
Set type: drug perturbation
Association: gene-drug perturbation associations by differential expression of gene following drug perturbation
Measurement: gene expression by RNA-seq

c-Kit-IN-1 perturbation in NCI-H1573 cell line (Tahoe Therapeutics)

Increased expression (100):
- SLTM (SAFB like transcription modulator)
- ERO1A (endoplasmic reticulum oxidoreductase 1 alpha)
- GPC6 (glypican 6)
- DTNA (dystrobrevin alpha)
- SOD2 (superoxide dismutase 2)
- GBE1 (1,4-alpha-glucan branching enzyme 1)
- CXCL8 (C-X-C motif chemokine ligand 8)
- RUNX1 (RUNX family transcription factor 1)
- SEPTIN10 (septin 10)
- MCTP1 (multiple C2 and transmembrane domain containing 1)
- HOOK2 (hook microtubule tethering protein 2)
- PTGS2 (prostaglandin-endoperoxide synthase 2)
- PPFIA1 (PPFI scaffold protein A1)
- NAMPT (nicotinamide phosphoribosyltransferase)
- PHLDA1 (pleckstrin homology like domain family A member 1)
- FNIP1 (folliculin interacting protein 1)
- FHIP1A (FHF complex subunit HOOK interacting protein 1A)
- NPTN (neuroplastin)
- SRRM2 (serine/arginine repetitive matrix 2)
- CAPZA2 (capping actin protein of muscle Z-line subunit alpha 2)
- GSK3B (glycogen synthase kinase 3 beta)
- ITGA2 (integrin subunit alpha 2)
- GPAT3 (glycerol-3-phosphate acyltransferase 3)
- LANCL2 (LanC like glutathione S-transferase 2)
- HIVEP2 (HIVEP zinc finger 2)
- FAT1 (FAT atypical cadherin 1)
- GLS2 (glutaminase 2)
- SAMD4A (sterile alpha motif domain containing 4A)
- KCNMA1 (potassium calcium-activated channel subfamily M alpha 1)
- CES1 (carboxylesterase 1)
- OGT (O-linked N-acetylglucosamine (GlcNAc) transferase)
- DYNC1H1 (dynein cytoplasmic 1 heavy chain 1)
- RALGAPA2 (Ral GTPase activating protein catalytic subunit alpha 2)
- VOPP1 (VOPP1 WW domain binding protein)
- NGLY1 (N-glycanase 1)
- LRBA (LPS responsive beige-like anchor protein)
- MYH9 (myosin heavy chain 9)
- NBAS (NBAS subunit of NRZ tethering complex)
- USP34 (ubiquitin specific peptidase 34)
- MACF1 (microtubule actin crosslinking factor 1)
- PLEC (plectin)
- YEATS2 (YEATS domain containing 2)
- GCLC (glutamate-cysteine ligase catalytic subunit)
- EEF2 (eukaryotic translation elongation factor 2)
- LRP12 (LDL receptor related protein 12)
- PRELID2 (PRELI domain containing 2)
- BTAF1 (B-TFIID TATA-box binding protein associated factor 1)
- ATP2B1 (ATPase plasma membrane Ca2+ transporting 1)
- ANXA5 (annexin A5)
- SPAG9 (sperm associated antigen 9)
- SMAD3 (SMAD family member 3)
- CPEB2 (cytoplasmic polyadenylation element binding protein 2)
- TBC1D22A (TBC1 domain family member 22A)
- ANO6 (anoctamin 6)
- PDZD8 (PDZ domain containing 8)
- GPHN (gephyrin)
- MCL1 (MCL1 apoptosis regulator, BCL2 family member)
- HSPA8 (heat shock protein family A (Hsp70) member 8)
- FNDC3B (fibronectin type III domain containing 3B)
- CD109 (CD109 molecule)
- SMG1 (SMG1 nonsense mediated mRNA decay associated PI3K related kinase)
- TSC22D2 (TSC22 domain family member 2)
- HNRNPU (heterogeneous nuclear ribonucleoprotein U)
- BACE2 (beta-secretase 2)
- PCBP2 (poly(rC) binding protein 2)
- GPATCH2L (G-patch domain containing 2 like)
- ARRDC3 (arrestin domain containing 3)
- TPD52 (tumor protein D52)
- SLC6A6 (solute carrier family 6 member 6)
- SPCS2 (signal peptidase complex subunit 2)
- MYO1B (myosin IB)
- ELL2 (elongation factor for RNA polymerase II 2)
- PTK2 (protein tyrosine kinase 2)
- BIRC3 (baculoviral IAP repeat containing 3)
- ENTPD7 (ectonucleoside triphosphate diphosphohydrolase 7)
- COG5 (component of oligomeric golgi complex 5)
- SEMA3C (semaphorin 3C)
- KANSL1 (KAT8 regulatory NSL complex subunit 1)
- PPP6R3 (protein phosphatase 6 regulatory subunit 3)
- EGFR (epidermal growth factor receptor)
- EXT1 (exostosin glycosyltransferase 1)
- ZNF638 (zinc finger protein 638)
- SFPQ (splicing factor proline and glutamine rich)
- SLC2A1 (solute carrier family 2 member 1)
- FBXL5 (F-box and leucine rich repeat protein 5)
- APBB2 (amyloid beta precursor protein binding family B member 2)
- HUWE1 (HECT, UBA and WWE domain containing E3 ubiquitin protein ligase 1)
- P4HA1 (prolyl 4-hydroxylase subunit alpha 1)
- FRMD5 (FERM domain containing 5)
- ANKRD17 (ankyrin repeat domain 17)
- UBA6 (ubiquitin like modifier activating enzyme 6)
- SNX9 (sorting nexin 9)
- MAP4K3 (mitogen-activated protein kinase kinase kinase kinase 3)
- LOC112694756 (uncharaterized LOC112694756)
- ATP13A3 (ATPase 13A3)
- BRWD3 (bromodomain and WD repeat domain containing 3)
- HNRNPA1 (heterogeneous nuclear ribonucleoprotein A1)
- ADAM9 (ADAM metallopeptidase domain 9)
- CCSER1 (coiled-coil serine rich protein 1)
- CANX (calnexin)

Decreased expression (100):
- GAPDH (glyceraldehyde-3-phosphate dehydrogenase)
- TMSB10 (thymosin beta 10)
- LMO7 (LIM domain 7)
- TPT1 (tumor protein, translationally-controlled 1)
- ASPH (aspartate beta-hydroxylase)
- RICTOR (RPTOR independent companion of MTOR complex 2)
- FTL (ferritin light chain)
- PTMA (prothymosin alpha)
- ACTG1 (actin gamma 1)
- HSP90B1 (heat shock protein 90 beta family member 1)
- HSPA5 (heat shock protein family A (Hsp70) member 5)
- PDE4D (phosphodiesterase 4D)
- MT2A (metallothionein 2A)
- S100A10 (S100 calcium binding protein A10)
- RPLP1 (ribosomal protein lateral stalk subunit P1)
- CD55 (CD55 molecule (Cromer blood group))
- CAV1 (caveolin 1)
- PTPRM (protein tyrosine phosphatase receptor type M)
- ZBTB20 (zinc finger and BTB domain containing 20)
- RPS3 (ribosomal protein S3)
- RPS6 (ribosomal protein S6)
- RPS8 (ribosomal protein S8)
- RPL35A (ribosomal protein L35a)
- TXNRD1 (thioredoxin reductase 1)
- THSD4 (thrombospondin type 1 domain containing 4)
- BTG1 (BTG anti-proliferation factor 1)
- H1-0 (H1.0 linker histone)
- CEACAM6 (CEA cell adhesion molecule 6)
- WASF2 (WASP family member 2)
- KRT7 (keratin 7)
- RPS25 (ribosomal protein S25)
- RPS27A (ribosomal protein S27a)
- CST3 (cystatin C)
- PHLDB2 (pleckstrin homology like domain family B member 2)
- RPL12 (ribosomal protein L12)
- PITPNC1 (phosphatidylinositol transfer protein cytoplasmic 1)
- RPS29 (ribosomal protein S29)
- RPL31 (ribosomal protein L31)
- ZMYND8 (zinc finger MYND-type containing 8)
- AKR1C1 (aldo-keto reductase family 1 member C1)
- TNRC6B (trinucleotide repeat containing adaptor 6B)
- RPS24 (ribosomal protein S24)
- MYL12A (myosin light chain 12A)
- RPLP0 (ribosomal protein lateral stalk subunit P0)
- RPS12 (ribosomal protein S12)
- RPS23 (ribosomal protein S23)
- RPL34 (ribosomal protein L34)
- CEACAM5 (CEA cell adhesion molecule 5)
- PARD3 (par-3 family cell polarity regulator)
- CPE (carboxypeptidase E)
- BBX (BBX high mobility group box domain containing)
- OGA (O-GlcNAcase)
- SLC7A11 (solute carrier family 7 member 11)
- KRT18 (keratin 18)
- RIMS2 (regulating synaptic membrane exocytosis 2)
- RPLP2 (ribosomal protein lateral stalk subunit P2)
- FTH1 (ferritin heavy chain 1)
- RPL19 (ribosomal protein L19)
- PKM (pyruvate kinase M1/2)
- AHNAK (AHNAK nucleoprotein)
- CALM1 (calmodulin 1)
- SCEL (sciellin)
- ELF2 (E74 like ETS transcription factor 2)
- NABP1 (nucleic acid binding protein 1)
- HBP1 (HMG-box transcription factor 1)
- SEC61G (SEC61 translocon subunit gamma)
- MAML3 (mastermind like transcriptional coactivator 3)
- S100P (S100 calcium binding protein P)
- CCND1 (cyclin D1)
- KDM5B (lysine demethylase 5B)
- RPL8 (ribosomal protein L8)
- COXFA4L3 (cytochrome c oxidase associated subunit FA4L3)
- S100A6 (S100 calcium binding protein A6)
- ARID4B (AT-rich interaction domain 4B)
- RPL37A (ribosomal protein L37a)
- HMGA1 (high mobility group AT-hook 1)
- GNAS (GNAS complex locus)
- AGR2 (anterior gradient 2, protein disulphide isomerase family member)
- HLA-B (major histocompatibility complex, class I, B)
- WSB1 (WD repeat and SOCS box containing 1)
- IFI6 (interferon alpha inducible protein 6)
- KMT2A (lysine methyltransferase 2A)
- RPS19 (ribosomal protein S19)
- TBC1D8 (TBC1 domain family member 8)
- CUX1 (cut like homeobox 1)
- RPL36 (ribosomal protein L36)
- RPS21 (ribosomal protein S21)
- LRP1B (LDL receptor related protein 1B)
- S100A9 (S100 calcium binding protein A9)
- RPS17 (ribosomal protein S17)
- ANKRD37 (ankyrin repeat domain 37)
- NFE2L2 (NFE2 like bZIP transcription factor 2)
- RPS27 (ribosomal protein S27)
- PTPRJ (protein tyrosine phosphatase receptor type J)
- PNRC1 (proline rich nuclear receptor coactivator 1)
- EGR1 (early growth response 1)
- EIF1 (eukaryotic translation initiation factor 1)
- BZW1 (basic leucine zipper and W2 domains 1)
- RPS13 (ribosomal protein S13)
- B2M (beta-2-microglobulin)
